Gene set: LJP006 HME1 3H-HG-6-64-01-0.12
Species: Homo sapiens
Database: Enrichr library LINCS L1000 Chem Pert
Set type: genes differentially expressed after treatment with a drug or compound
Resource: https://clue.io/

Up-regulated or higher (66):
ACTG2 ALDH1A3 ARHGEF2 ARID5B ASNS ATF4 ATP2B4 AZGP1 CARS1 CBS CHAC1 CP CRYBG1 DDIT3 DDIT4 DEPP1 DHRS3 DOK5 DPP4 DPYD EIF5A GABRP GFOD1 HBD HERPUD1
HES1 IFRD1 IGFBP5 KLK11 KLK6 LOX LYPD1 MAOB MDK MMP7 NEDD9 NFIL3 NIBAN1 NUPR1 PCK2 PDZK1IP1 PEG10 PHGDH PLCB1 PMAIP1 PROM1 PSAT1 PSPH RBPMS SERPINA5
SHMT2 SLC2A10 SLC38A2 SLC3A2 SLC4A4 SLC7A11 STC2 TBL1X TES TGFBI TNFSF10 TRIB3 TSC22D3 WARS1 XBP1 YARS1

Down-regulated or lower (34):
AREG, CA12, CCL19, CCN1, CCND2, CCNE2, CDC25A, CHGB, COL6A1, CPA3, CXCL13, DDX17, EDNRB, EIF5A, HBEGF, HLA-DQA1, JUN, KRT8, LAMP5, MAGEA3, MMP9, MS4A1, MSL1, NRG1, P2RX5,
PTGS2, SAMSN1, SERPINE2, SFN, SFTPC, SRGN, STUB1, UGDH, WIF1
